Tranilast_COLO 205
Homo sapiens, Harmonizome dataset Tahoe Therapeutics Tahoe 100M Perturbation Atlas

Tranilast perturbation in COLO 205 cell line (Tahoe Therapeutics)

Set type: drug perturbation
Association: gene-drug perturbation associations by differential expression of gene following drug perturbation
Measurement: gene expression by RNA-seq

Increased expression (100):
BTBD9, SPTBN1, LRCH1, DNAJC15, RUNX1, STK24, RALGAPA2, SMAD3, PAN3, GMDS, NRIP1, CDC42BPA, DIAPH1, IFNGR1, MGAT5, TNFRSF21, ANKRD10, ARHGEF12, MYO1E, B4GALT5, LPP, EXT1, RAD51B, PPP6R3, DDX60L,
NF1, CHST11, VWA8, SHB, ST14, ARGLU1, RIGI, LUC7L3, USP9X, C6orf132, SIL1, ITGA2, SPPL3, MYO5B, BCL2L1, XPO4, DENND1A, WDFY3, NAMPT, SPIDR, MED13L, SBF2, SAMD12, OARD1, FOXJ3,
EPHB2, ITGA6, TXNRD1, PHC3, GPCPD1, PRIM2, SLC12A2, RNF38, SIPA1L2, PARP8, ELOF1, ANKRD11, SLC20A1, HERC1, SRSF4, UBR5, CTNND1, SNTB1, ZC3H13, ZNFX1, PELI2, CTNNA1, RNF43, VPS37B, ARHGAP26,
NEBL, FAT1, VMP1, TRIP12, MYH9, LARP4B, ARL15, PARP12, THOC2, TAF8, PHIP, SERINC5, LMTK2, EIF4G3, RASA2, PRKCE, NSMCE2, IGF2R, IMMP2L, TAS2R14, RABGAP1L, NCOA3, EHBP1, DOCK9, TJP1

Decreased expression (100):
- B2M (beta-2-microglobulin)
- TPT1 (tumor protein, translationally-controlled 1)
- HSP90B1 (heat shock protein 90 beta family member 1)
- PTMA (prothymosin alpha)
- HLA-B (major histocompatibility complex, class I, B)
- LCN2 (lipocalin 2)
- GAPDH (glyceraldehyde-3-phosphate dehydrogenase)
- ZMYND8 (zinc finger MYND-type containing 8)
- P4HB (prolyl 4-hydroxylase subunit beta)
- ATP1B1 (ATPase Na+/K+ transporting subunit beta 1)
- PERP (p53 apoptosis effector related to PMP22)
- IFI6 (interferon alpha inducible protein 6)
- RPS6 (ribosomal protein S6)
- EGR1 (early growth response 1)
- FTH1 (ferritin heavy chain 1)
- EZR (ezrin)
- FTL (ferritin light chain)
- ZKSCAN1 (zinc finger with KRAB and SCAN domains 1)
- HLA-A (major histocompatibility complex, class I, A)
- ZFP36L1 (ZFP36 like 1 zinc finger CCCH-type)
- KRT19 (keratin 19)
- SQSTM1 (sequestosome 1)
- P4HA1 (prolyl 4-hydroxylase subunit alpha 1)
- FOS (Fos proto-oncogene, AP-1 transcription factor subunit)
- TMSB10 (thymosin beta 10)
- PKM (pyruvate kinase M1/2)
- MT2A (metallothionein 2A)
- ENO1 (enolase 1)
- PDIA3 (protein disulfide isomerase family A member 3)
- NT5C3A (5'-nucleotidase, cytosolic IIIA)
- LDHA (lactate dehydrogenase A)
- PGK1 (phosphoglycerate kinase 1)
- ZNF292 (zinc finger protein 292)
- HLA-E (major histocompatibility complex, class I, E)
- EIF1 (eukaryotic translation initiation factor 1)
- RPL12 (ribosomal protein L12)
- TOP2A (DNA topoisomerase II alpha)
- PABPC1 (poly(A) binding protein cytoplasmic 1)
- UBC (ubiquitin C)
- XAF1 (XIAP associated factor 1)
- TXNIP (thioredoxin interacting protein)
- CALR (calreticulin)
- DSTN (destrin, actin depolymerizing factor)
- RHOBTB3 (Rho related BTB domain containing 3)
- RPL34 (ribosomal protein L34)
- RNF149 (ring finger protein 149)
- RPS19 (ribosomal protein S19)
- AHI1 (Abelson helper integration site 1)
- ADM (adrenomedullin)
- RPL26 (ribosomal protein L26)
- RPL19 (ribosomal protein L19)
- HLA-C (major histocompatibility complex, class I, C)
- RPL37A (ribosomal protein L37a)
- SEC31A (SEC31 homolog A, COPII component)
- WSB1 (WD repeat and SOCS box containing 1)
- IFI27 (interferon alpha inducible protein 27)
- EPCAM (epithelial cell adhesion molecule)
- S100A10 (S100 calcium binding protein A10)
- RPL35A (ribosomal protein L35a)
- IGFBP3 (insulin like growth factor binding protein 3)
- IRF1 (interferon regulatory factor 1)
- TMPRSS4 (transmembrane serine protease 4)
- RPL37 (ribosomal protein L37)
- NEDD9 (neural precursor cell expressed, developmentally down-regulated 9)
- VDAC1 (voltage dependent anion channel 1)
- LOC112694756 (uncharaterized LOC112694756)
- RAB11FIP1 (RAB11 family interacting protein 1)
- LOC102724023 (glutamine amidotransferase class 1 domain containing 3B)
- ATP2C2 (ATPase secretory pathway Ca2+ transporting 2)
- EGLN3 (egl-9 family hypoxia inducible factor 3)
- RPS27 (ribosomal protein S27)
- SYNE2 (spectrin repeat containing nuclear envelope protein 2)
- S100A9 (S100 calcium binding protein A9)
- RPL23 (ribosomal protein L23)
- H3-3B (H3.3 histone B)
- NDRG1 (N-myc downstream regulated 1)
- RPS3 (ribosomal protein S3)
- WDR45B (WD repeat domain 45B)
- YWHAZ (tyrosine 3-monooxygenase/tryptophan 5-monooxygenase activation protein zeta)
- PPIB (peptidylprolyl isomerase B)
- APOL1 (apolipoprotein L1)
- ZNF395 (zinc finger protein 395)
- AGR2 (anterior gradient 2, protein disulphide isomerase family member)
- PLOD2 (procollagen-lysine,2-oxoglutarate 5-dioxygenase 2)
- GOLGA4 (golgin A4)
- ANXA2 (annexin A2)
- EFNB2 (ephrin B2)
- NUCKS1 (nuclear casein kinase and cyclin dependent kinase substrate 1)
- ARL6IP1 (ARL6 interacting reticulophagy regulator 1)
- SERF2 (small EDRK-rich factor 2)
- S100A6 (S100 calcium binding protein A6)
- RPL11 (ribosomal protein L11)
- CCNI (cyclin I)
- PTPRF (protein tyrosine phosphatase receptor type F)
- RPS12 (ribosomal protein S12)
- MORF4L2 (mortality factor 4 like 2)
- TPI1 (triosephosphate isomerase 1)
- RPS8 (ribosomal protein S8)
- TFG (trafficking from ER to golgi regulator)
- ERRFI1 (ERBB receptor feedback inhibitor 1)
